Organism: Homo sapiens
Source: Enrichr library Kinase Perturbations from GEO
Set type: genes differentially expressed after knockdown, knockout, mutation or overexpression of the named gene
Resource: http://www.ncbi.nlm.nih.gov/geo/

Up-regulated or higher (300):
TPT1, WDR26, TKT, PFDN5, SLC35A2, ATP2B4, HLA-B, HMGXB4, SURF1, RAF1, RAB3GAP2, UBXN2B, KCTD3, ARF4, PI4KA, NDUFA2, SEC31A, SERPINA1, KPNB1, GREB1, BTN3A2, HIPK2, LMF2, TEX41, CASP8AP2,
HOXC8, ERCC1, BTN2A3P, WDFY3, CYTH4, GPR88, PSME4, RCBTB2, PAFAH2, TMEM134, RNLS, RBBP7, USP9X, COL4A5, METTL22, NF1, ALDH9A1, HEBP2, MYL4, TAOK3, LMO2, NIPSNAP1, ARHGAP19, CSNK1A1, KCTD12,
TSPYL4, SENP6, ICAM3, HDLBP, SON, CDK5R2, RNFT2, IGF2BP3, ARID3A, TRAF3IP3, CTSA, DYNLRB1, ARPC3, ECH1, SIRT5, SPG21, STAU1, ASPM, KIF11, TSC22D2, CLEC4A, SLC26A3, CNOT8, DLG1, SUOX,
NDUFB1, BLVRB, BAZ2B, PTX3, ZNF576, RPS2, CLTC, NDUFA3, ATG12, SUCO, SMC5, BABAM2, SP110, KLK2, ARHGAP1, BECN1, CMTM6, SSPN, EML3, CBX5, COPB1, SMC4, SOS2, HMGN2, NUP210,
CHD4, ZWINT, ARL6IP1, RIOK3, DENND4B, EID1, PPP2R1B, HELLS, SET, SPCS2, CDK19, PLAG1, AOC2, EN1, SEMA3D, MDH1, C6orf120, ADGRE5, PRDM2, PSMD4, ACTR3, KIAA0319L, SPATA2, GALNT7, MOB1A,
RIPOR2, NDUFA13, CMTR1, RACGAP1, WDR45B, H1-10, CYLD, GLIPR1, COX7A2L, CKAP5, LPIN2, SRP9, RPS23, PRKAR1A, EHF, FANCI, GMFG, CASP8, GET1, KAT2B, PURA, BASP1, RGS2, HIF1A, KDELR1,
RPS18, DAP, SMC3, HLA-C, YME1L1, FEZ2, RASSF3, PCBP2, CTSS, DOCK2, MAP2K4, TUBA4B, ANK3, STAG1, RAB11FIP1, UNC119B, SETD5, SERINC3, CYREN, TXNL4B, NCAPG2, DHFR, TRIM14, GYPE, PHTF2,
CARD8, TSSK1B, HLA-E, ROCK1, SRP54, CDCA4, CENPE, H2AZ2, GNB1, NTNG1, CSNK1D, CTSB, PDHX, HCCS, PRLH, SH3GLB1, AGTPBP1, EXOSC8, C2CD5, PTPRO, LGALS8, NCKAP1L, PRMT2, SEC22B, TREX1,
PTPN6, CDC73, TRMT5, ARL8B, PSAP, FILIP1L, CSF3R, FUCA1, RAC1, GALNT8, TMED7, AKR1A1, GINS3, VPS45, TSPAN7, CFP, RNF13, GNB2, NR3C1, BNIP3L, PI4KB, ATP5MG, SSBP2, LAMTOR3, LY96,
B2M, MICU2, SEC11A, FBXW2, SPEF1, TTK, CMPK1, RTN4, PANK2, YES1, MORF4L1, CDC34, RASA1, TMEM131L, MIR124-1HG, RB1, GAPVD1, TRIM38, ZNF230, UGGT2, CALM2, EPHA4, CD52, CAPZB, ITM2B,
CDS2, ZNF280B, YWHAQ, FUT8, CCDC69, NUDT4, CLOCK, H3C1, CLEC7A, APMAP, CYP2C18, SRSF9, WIPF2, CAB39, UBP1, LPP, RNF139, NSUN5P1, EEF1A1, RPS29, CDK2AP1, C5orf15, SMURF2, NUMA1, MR1,
KIFBP, SAT1, STAM, DECR1, HSD17B10, TCL1A, UFM1, GNS, CENPM, CIRBP, MORF4L2, COPS7A, FKTN, ACAA1, FIG4, CARD9, BRD3OS, GMIP, VBP1, HSBP1, DMAC2, TOP2A, DCAF7, PLEKHJ1, INPP5B

Down-regulated or lower (300):
AATF, ABCA12, ABCF1, ACAT2, ACKR4, ACRV1, ADISSP, ADK, AHCY, AIFM1, AIMP2, AKAP1, AKAP8, APOA1, APTX, ARFIP2, ASXL1, ATOX1, ATP13A1, ATP5F1D, BAG1, BCKDHB, BDH2, BID, BMS1,
BOP1, BTC, CACNB2, CACNG3, CACTIN, CACYBP, CAMK2B, CAVIN1, CBX2, CCDC51, CCDC86, CCNC, CCR2, CCT2, CCT4, CCT6A, CD163, CD302, CD320, CDC45, CDK13, CDK20, CDKL5, CDKN2A, CEACAM6,
CEBPA, CERS6, CETN2, CHD7, CHORDC1, CIAPIN1, CLCA2, CLCN1, CLP1, COBL, COX4I1, COX5A, COX6A1, COXFA4L2, CPSF4, CRYZ, CSE1L, CSTF2, CTSO, CYC1, CYP2C9, CYP4F2, DBP, DCX, DDX24,
DDX27, DDX28, DDX31, DDX39A, DDX49, DHX30, DIMT1, DKC1, DPF3, DPH2, DTNA, EBNA1BP2, ECHDC3, ECHS1, EGFR, EIF2B3, EIF3B, EIF3K, ELAVL2, ELL3, EMC1, EXOSC4, EYA4, FAP, FASTKD3,
FBL, FGFR1, FJX1, FLJ11292, FTSJ3, FUT4, FXN, GFUS, GNAI1, GRSF1, GSTT2, GTF3A, GTPBP4, HACL2, HAMP, HBZ, HDHD5, HGF, HHEX, HK2, HNF4A, HOMER3, HOXA4, HSPA4, HSPA8,
HSPA9, HSPD1, HYAL2, ICAM2, ICOSLG, IDE, IGHG1, IPO5, ISCU, ISOC2, ITM2C, KANSL2, KARS1, KATNA1, KCNC1, KDSR, KIAA0408, KLK5, KPNA1, KPNA4, KRI1, KRT37, LAMA4, LDHA, LDHB,
LINC01361, LIPC, LRFN4, LSM12, LUC7L, LYRM4, MAPKAPK2, MEN1, MEST, METTL1, METTL13, MIF, MLH3, MPZL1, MRE11, MRM2, MRPL15, MRPL39, MRPL40, MRPL9, MRPS2, MRPS22, MRPS34, MS4A1, MYBBP1A,
MYOZ3, NAALAD2, NACC2, NARF, NARS1, NCR1, NDUFA9, NDUFS5, NEUROD6, NEUROG2, NHP2, NIP7, NOC2L, NOL9, NOP2, NOTCH3, NPAT, NPM1, NR2F6, NTRK2, NUDC, NUP88, NUTF2, NXPH4, P2RY2,
PARN, PATZ1, PCDHGA3, PDHA1, PDHB, PDSS1, PFAS, PIEZO2, PLXNA2, PML, PNO1, PNP, POLDIP2, POLE2, POLR1C, POLR1G, POLR3E, PPAN, PPBP, PRDM16, PRDX1, PREPL, PRKACB, PSMA6, PSME3,
PUF60, PUM3, PWP2, RAB20, RABEPK, RAD1, RAE1, RARS1, RASGRP2, RBM28, RBP4, RFPL1, RGS12, RHOD, RPL23A, RPL26L1, RRP12, RRP7A, RTRAF, RUVBL1, SAMM50, SARS2, SCARB1, SCO2, SCRT1,
SETMAR, SLC19A1, SLC25A5, SLC35F2, SLC6A9, SNRNP40, SNRPD1, SNRPD3, SNU13, SOD1, SPTBN1, SPTBN5, SRGN, SRPRB, SRRM1, STK17A, SUB1, SUCLG2, SYNCRIP, TAF9, TARBP1, TCF3, TCOF1, TEX10, TGS1,
TIPIN, TLR2, TMEM147, TMEM97, TNFSF8, TRDN, TRIM27, TRIP13, TRIP6, TSLIG3A, TSN, TSPY1, TUFM, TXNDC9, TXNL1, U2AF2, UBAP2L, UNG, UTP6, VILL, WDR77, YARS2, ZFP36L1, ZFP64, ZNF593

Set: GSK3A_knockdown_201_GDS4305
Study: GDS4305
